Organism: Homo sapiens
Source: Harmonizome dataset NIBR DRUG-seq U2OS MoA Box Gene Expression Profiles
Set type: drug perturbation
Association: gene-drug perturbation associations by differential expression of gene following drug perturbation
Measurement: gene expression by RNA-seq

Increased expression (1):
MYL6

Gene set: AB-30-DA10_0.01uM
Dose=0.01uM, Diclofenac, Voltage-Gated K(V) 7.2 (KCNQ2) Channel Activators;Non-Steroidal Antiinflammatory Drugs;Cyclooxygenase-1 Inhibitors;Cyclooxygenase-3 Inhibitors;Cyclooxygenase-2 Inhibitors targeting CXCR1, KCNQ2, KCNQ3, PTGS1, PTGS2 (Novartis, 3033)
Link: https://pubchem.ncbi.nlm.nih.gov/compound/3033
